# CPC009 HA1E 6H-trichostatin a-10.0

Organism: Homo sapiens
Source: Enrichr library LINCS L1000 Chem Pert
Set type: genes differentially expressed after treatment with a drug or compound
Resource: https://clue.io/

Up-regulated or higher (182):
AAK1, ABR, ACAA2, ADAMTS8, ADH5, AKAP8L, AKAP9, AKR1C2, AKR1C3, ALMS1, AMT, AMZ2, ANGEL2, ANKRA2, AOX1, APAF1, APBA1, APBB2, APEH, APOE, ARFGAP1, ARHGAP28, ARHGAP33, ASRGL1, ATN1,
ATOSB, ATP5MG, ATP6V0A2, ATP6V1F, ATRX, AURKA, BATF, BAX, BNIP3, BZW1, C11orf71, C2CD2L, C2orf68, C5, C6orf120, CA12, CAPG, CCDC144A, CCNA1, CCND2, CCR3, CD3E, CD44, CDS2, CES2,
CHRDL1, CIB2, CLEC16A, CNOT3, CNOT8, CNPY3, COL18A1, COL1A1, COPS8, COPZ2, CSF2RA, CTSB, CTSS, CXCL10, CXCL11, CXXC1, CYP1A2, CYP51A1, DAG1, DAPK1, DCTN5, DGAT1, DHRS12, DICER1, DNAH3,
DNTTIP2, DPT, DSG2, DST, EIF2D, EIF4B, ELK1, ELOC, ENDOU, ETAA1, EVI5, EXOG, FAM182B, FASTKD5, FBXL12, FBXO9, FKBP3, FOXC2, FUT1, GABBR1, GABRA6, GADD45A, GALR2, GINS2, GNB5,
GOLGA1, GORASP2, GP6, GRK6, GRN, HMGXB4, HNRNPH2, HNRNPL, HSPH1, HTR5A, IFI44L, IFT122, IFT74, IGHM, IL22RA1, IRS1, ITCH, ITGA7, ITGA8, ITGB3, ITGB4, ITGBL1, ITSN1, ITSN2, JUN,
KANSL1L, KAZN, KCNJ12, KDM6A, KIR3DL1, MACF1, MCOLN1, MEAK7, MELK, NAXD, NOTCH1, NPAS1, NPHS1, NR0B1, NR0B2, NR2F6, NR4A3, NRXN2, OAT, P2RY2, PLPBP, PLS1, PMAIP1, PNLIPRP2, PPFIBP1,
PPFIBP2, PPIA, PPP1CB, PPP1CC, PRCP, PRG4, PRKCQ, PROS1, RAB3GAP2, RETREG2, RPAIN, SHTN1, SLC27A3, TAF4, TAF7L, TAF9B, TBC1D1, TCF12, TCF20, TCP10L3, TCP11L1, TEDC2, TGFB2, TGFBR2, TGM2,
TMEM97, TRIM2, UBE2C, WASHC3, XRCC4, ZNF586, ZNF816

Down-regulated or lower (119):
- AARSD1 (alanyl-tRNA synthetase domain containing 1)
- AASDHPPT (aminoadipate-semialdehyde dehydrogenase-phosphopantetheinyl transferase)
- ACTR2 (actin related protein 2)
- ACTR5 (actin related protein 5)
- ACYP2 (acylphosphatase 2)
- ADAMTS12 (ADAM metallopeptidase with thrombospondin type 1 motif 12)
- ADD3 (adducin 3)
- ADH7 (alcohol dehydrogenase 7 (class IV), mu or sigma polypeptide)
- AICDA (activation induced cytidine deaminase)
- AIMP2 (aminoacyl tRNA synthetase complex interacting multifunctional protein 2)
- AKAP10 (A-kinase anchoring protein 10)
- AKIRIN2-AS1
- AKR1A1 (aldo-keto reductase family 1 member A1)
- ALX3 (ALX homeobox 3)
- AP1M2 (adaptor related protein complex 1 subunit mu 2)
- AP3D1 (adaptor related protein complex 3 subunit delta 1)
- ARHGAP25 (Rho GTPase activating protein 25)
- ARHGAP28 (Rho GTPase activating protein 28)
- ARID5B (AT-rich interaction domain 5B)
- ARL3 (ARF like GTPase 3)
- ATP2A3 (ATPase sarcoplasmic/endoplasmic reticulum Ca2+ transporting 3)
- ATP5PD (ATP synthase peripheral stalk subunit d)
- ATP5PO (ATP synthase peripheral stalk subunit OSCP)
- ATP6V0E1 (ATPase H+ transporting V0 subunit e1)
- ATP6V1D (ATPase H+ transporting V1 subunit D)
- ATP9A (ATPase phospholipid transporting 9A)
- BABAM2 (BRISC and BRCA1 A complex member 2)
- BAHCC1 (BAH domain and coiled-coil containing 1)
- BAMBI (BMP and activin membrane bound inhibitor)
- BBS4 (Bardet-Biedl syndrome 4)
- BCR (BCR activator of RhoGEF and GTPase)
- BGN (biglycan)
- BICD2 (BICD cargo adaptor 2)
- BMP4 (bone morphogenetic protein 4)
- BMP7 (bone morphogenetic protein 7)
- BOP1 (BOP1 ribosomal biogenesis factor)
- C2CD2 (C2 calcium dependent domain containing 2)
- CADM4 (cell adhesion molecule 4)
- CALY (calcyon neuron specific vesicular protein)
- CAMSAP1 (calmodulin regulated spectrin associated protein 1)
- CARD10 (caspase recruitment domain family member 10)
- CASP3 (caspase 3)
- CCHCR1 (coiled-coil alpha-helical rod protein 1)
- CD28 (CD28 molecule)
- CD52 (CD52 molecule)
- CDC14A (cell division cycle 14A)
- CDH4 (cadherin 4)
- CDK5RAP3 (CDK5 regulatory subunit associated protein 3)
- CDKN1C (cyclin dependent kinase inhibitor 1C)
- CGGBP1 (CGG triplet repeat binding protein 1)
- CISD1 (CDGSH iron sulfur domain 1)
- CLDN7 (claudin 7)
- COA1 (cytochrome c oxidase assembly factor 1)
- CPSF7 (cleavage and polyadenylation specific factor 7)
- CROCC (ciliary rootlet coiled-coil, rootletin)
- CRYZ (crystallin zeta)
- CSPG5 (chondroitin sulfate proteoglycan 5)
- CTRL (chymotrypsin like)
- CYFIP2 (cytoplasmic FMR1 interacting protein 2)
- CYP2A7P1 (cytochrome P450 family 2 subfamily A member 7 pseudogene 1)
- DAXX (death domain associated protein)
- DDX3X (DEAD-box helicase 3 X-linked)
- DEGS1 (delta 4-desaturase, sphingolipid 1)
- DKK3 (dickkopf Wnt signaling pathway inhibitor 3)
- DMAC2L (distal membrane arm assembly component 2 like)
- DPY19L2P2 (DPY19L2 pseudogene 2)
- EIF3M (eukaryotic translation initiation factor 3 subunit M)
- EIF4A1 (eukaryotic translation initiation factor 4A1)
- ELF5 (E74 like ETS transcription factor 5)
- EPHB1 (EPH receptor B1)
- ESR2 (estrogen receptor 2)
- FAM149B1 (family with sequence similarity 149 member B1)
- FDFT1 (farnesyl-diphosphate farnesyltransferase 1)
- FGFR2 (fibroblast growth factor receptor 2)
- FHL2 (four and a half LIM domains 2)
- GAPDH (glyceraldehyde-3-phosphate dehydrogenase)
- GET1 (guided entry of tail-anchored proteins factor 1)
- GHITM (growth hormone inducible transmembrane protein)
- GMIP (GEM interacting protein)
- GNPDA1 (glucosamine-6-phosphate deaminase 1)
- GTF2H5 (general transcription factor IIH subunit 5)
- HFE (homeostatic iron regulator)
- HLA-DMA (major histocompatibility complex, class II, DM alpha)
- HRC (histidine rich calcium binding protein)
- IL4R (interleukin 4 receptor)
- JMJD6 (jumonji domain containing 6, arginine demethylase and lysine hydroxylase)
- JPT2 (Jupiter microtubule associated homolog 2)
- KNG1 (kininogen 1)
- KNL1 (kinetochore scaffold 1)
- LAMB4 (laminin subunit beta 4)
- LINC01565 (long independently transcribed non-coding RNA 1565)
- LYRM1 (LYR motif containing 1)
- MAPKAPK2 (MAPK activated protein kinase 2)
- METRN (meteorin, glial cell differentiation regulator)
- MNAT1 (MNAT1 component of CDK activating kinase)
- MYBL2 (MYB proto-oncogene like 2)
- MYL9 (myosin light chain 9)
- MYO1F (myosin IF)
- NUS1P3 (NUS1 pseudogene 3)
- NUSAP1 (nucleolar and spindle associated protein 1)
- OXA1L (OXA1L mitochondrial inner membrane insertase)
- OXCT1 (3-oxoacid CoA-transferase 1)
- PCM1 (pericentriolar material 1)
- PPIA (peptidylprolyl isomerase A)
- PPP1R17 (protein phosphatase 1 regulatory subunit 17)
- PRKAR1B (protein kinase cAMP-dependent type I regulatory subunit beta)
- PRR15L (proline rich 15 like)
- PTPN1 (protein tyrosine phosphatase non-receptor type 1)
- RAC2 (Rac family small GTPase 2)
- RECK (reversion inducing cysteine rich protein with kazal motifs)
- RFX5 (regulatory factor X5)
- RUVBL1 (RuvB like AAA ATPase 1)
- SH3BP5 (SH3 domain binding protein 5)
- SMNDC1 (survival motor neuron domain containing 1)
- TCERG1 (transcription elongation regulator 1)
- TMCO1 (transmembrane and coiled-coil domains 1)
- TOP2A (DNA topoisomerase II alpha)
- TP53BP1 (tumor protein p53 binding protein 1)
- WDR83OS (WD repeat domain 83 opposite strand)
